Set: Rosiglitazone_A-427
Species: Homo sapiens
Database: Harmonizome dataset Tahoe Therapeutics Tahoe 100M Perturbation Atlas
Description: Rosiglitazone perturbation in A-427 cell line (Tahoe Therapeutics)
Set type: drug perturbation
Association: gene-drug perturbation associations by differential expression of gene following drug perturbation
Measurement: gene expression by RNA-seq

Increased expression (100):
HSP90AB1 HSP90AA1 ANXA1 NPM1 HSP90B1 HNRNPA1 YAP1 HMGA2 SERPINB2 DNAJC5 ASPH MYL6 HSPD1 IPO7 EIF3A SEMA3A AKAP12 DCBLD2 UAP1 POTEF ENO1 PCBP2 EEF2 PTGES3 SET
TPM3 HUWE1 RPS2 CCT6A HIVEP2 HSPA8 ENAH ALDH1A1 INTS6 GSK3B MACF1 RPL3 STARD4 ZSWIM6 RRM2 EIF4G1 CLDND1 SCD CCNL1 ANKRD11 NLGN1 PTMA PDIA6 DIAPH1 ERBB4
AATF LDHB RPS12 EIF4B HNRNPDL YWHAE HNRNPH3 HTATSF1 DSPP VCL LRRC23 EEF1A1 SLC2A3 LRRFIP1 ADIPOR2 WDR26 CCN2 PDGFC ARID1B YWHAG HNRNPC WDR43 HERC4 UBR4 TBL1XR1
RAB10 GDI2 MATR3 ZFYVE16 EPHA5 APLP2 KRR1 SSRP1 TRIP12 BAZ1B HSPH1 USP14 UBE3A ITGB1 COPA EPRS1 PRKAR1A DOCK1 NCKAP1 NHSL1 KMT2C HNRNPA2B1 MSH6 MGAT4C PUM1

Decreased expression (100):
- VIM (vimentin)
- GAPDH (glyceraldehyde-3-phosphate dehydrogenase)
- TMSB10 (thymosin beta 10)
- MYL12B (myosin light chain 12B)
- ANKRD12 (ankyrin repeat domain 12)
- HMGA1 (high mobility group AT-hook 1)
- H1-0 (H1.0 linker histone)
- ERO1A (endoplasmic reticulum oxidoreductase 1 alpha)
- CNRIP1 (cannabinoid receptor interacting protein 1)
- RPL35A (ribosomal protein L35a)
- PFN1 (profilin 1)
- TPI1 (triosephosphate isomerase 1)
- CUBN (cubilin)
- ARL6IP1 (ARL6 interacting reticulophagy regulator 1)
- SMURF2 (SMAD specific E3 ubiquitin protein ligase 2)
- FTL (ferritin light chain)
- BIRC3 (baculoviral IAP repeat containing 3)
- GARS1 (glycyl-tRNA synthetase 1)
- RPS24 (ribosomal protein S24)
- SMC4 (structural maintenance of chromosomes 4)
- YBX3 (Y-box binding protein 3)
- HSPB1 (heat shock protein family B (small) member 1)
- BIRC6 (baculoviral IAP repeat containing 6)
- TMEM123 (transmembrane protein 123)
- NUCKS1 (nuclear casein kinase and cyclin dependent kinase substrate 1)
- TPT1 (tumor protein, translationally-controlled 1)
- RPL12 (ribosomal protein L12)
- AHNAK (AHNAK nucleoprotein)
- NF1 (neurofibromin 1)
- MDM2 (MDM2 proto-oncogene)
- TUBB (tubulin beta class I)
- NIPSNAP2 (nipsnap homolog 2)
- WDPCP (WD repeat containing planar cell polarity effector)
- EIF4A2 (eukaryotic translation initiation factor 4A2)
- CRIM1 (cysteine rich transmembrane BMP regulator 1)
- ZNF217 (zinc finger protein 217)
- IFIH1 (interferon induced with helicase C domain 1)
- KLHL24 (kelch like family member 24)
- RPS5 (ribosomal protein S5)
- PCNP (PEST proteolytic signal containing nuclear protein)
- RPS19 (ribosomal protein S19)
- RPS21 (ribosomal protein S21)
- RPLP1 (ribosomal protein lateral stalk subunit P1)
- MYL12A (myosin light chain 12A)
- LRRTM4 (leucine rich repeat transmembrane neuronal 4)
- PDE4D (phosphodiesterase 4D)
- RPL38 (ribosomal protein L38)
- RPL34 (ribosomal protein L34)
- PCDH7 (protocadherin 7)
- S100A6 (S100 calcium binding protein A6)
- RPL19 (ribosomal protein L19)
- RPS16 (ribosomal protein S16)
- CXADR (CXADR cell adhesion molecule)
- RPS27A (ribosomal protein S27a)
- KLF6 (KLF transcription factor 6)
- NFAT5 (nuclear factor of activated T cells 5)
- CBFA2T2 (CBFA2/RUNX1 partner transcriptional co-repressor 2)
- R3HDM1 (R3H domain containing 1)
- HMGB1 (high mobility group box 1)
- USP34 (ubiquitin specific peptidase 34)
- SLC38A2 (solute carrier family 38 member 2)
- RPL26 (ribosomal protein L26)
- FUS (FUS DNA/RNA binding protein)
- TAOK1 (TAO kinase 1)
- CCDC88A (coiled-coil and HOOK domain protein 88A)
- FBXL20 (F-box and leucine rich repeat protein 20)
- CCNI (cyclin I)
- ZNF804A (zinc finger protein 804A)
- TBC1D32 (TBC1 domain family member 32)
- SPAG9 (sperm associated antigen 9)
- DDX17 (DEAD-box helicase 17)
- KIF18B (kinesin family member 18B)
- ROBO2 (roundabout guidance receptor 2)
- SYT1 (synaptotagmin 1)
- ACTR2 (actin related protein 2)
- LOC112694756 (uncharaterized LOC112694756)
- VDAC1 (voltage dependent anion channel 1)
- TNFRSF10B (TNF receptor superfamily member 10b)
- ZFP64 (ZFP64 zinc finger protein)
- COXFA4 (cytochrome c oxidase associated subunit FA4)
- POLR2A (RNA polymerase II subunit A)
- RPL8 (ribosomal protein L8)
- RAD21 (RAD21 cohesin complex component)
- TMEM131 (transmembrane protein 131)
- NEK7 (NIMA related kinase 7)
- RPS8 (ribosomal protein S8)
- LCORL (ligand dependent nuclear receptor corepressor like)
- NEMF (nuclear export mediator factor)
- KDM3A (lysine demethylase 3A)
- CEP95 (centrosomal protein 95)
- RPLP0 (ribosomal protein lateral stalk subunit P0)
- TWSG1 (twisted gastrulation BMP signaling modulator 1)
- G2E3 (G2/M-phase specific E3 ubiquitin protein ligase)
- SLC25A36 (solute carrier family 25 member 36)
- ATAD5 (ATPase family AAA domain containing 5)
- RPL32 (ribosomal protein L32)
- RPL23 (ribosomal protein L23)
- CEP350 (centrosomal protein 350)
- AP3B1 (adaptor related protein complex 3 subunit beta 1)
- YWHAB (tyrosine 3-monooxygenase/tryptophan 5-monooxygenase activation protein beta)
